Preeclampsia C0032914 human GSE4707 sample 352
Homo sapiens, Enrichr library Disease Perturbations from GEO

Study: GSE4707
Set type: genes differentially expressed in disease samples or models against controls
Resource: http://www.ncbi.nlm.nih.gov/geo/

Up-regulated or higher (375):
ABCA13, ABCA9, ABL2, ACADL, ACTR3B, ADAM12, ADAM9, ADAT1, ADH1B, AGFG1, AKR1B1, ALDH9A1, AMZ1, ANKRD37, ANKRD62, ANXA4, AOC1, APOOL, AQP1, AQP11, AREG, ARPC1B, ARRDC3, ASB11, ASTE1,
ASZ1, ATP2B2, ATP5F1C, ATP6V1G1, ATP8B1, AZIN1, BACH1, BCAP29, BHLHE40, BIN2, BNIP3L, BPIFB1, BPY2B, BTNL9, C10orf90, C11orf97, C17orf67, C1orf21, C1QTNF9, CALM1, CALML3, CAPN11, CAPZA2, CBLC, CBLN2,
CCDC39, CCDC47, CCNT1, CD101, CD160, CD164, CDKL2, CDO1, CEBPA, CEBPE, CEPT1, CGA, CGB3, CHCT1, CHMP2B, CHST9, CLCN5, CLEC18A, CLEC5A, CNGB3, CNN3, CORO1C, CPM, CRH, CRIM1,
CRIP2, CST6, CTAG1A, CTAGE10P, CTNNBL1, CXCL8, CYP2C8, CYP2J2, DCK, DCTN6, DHDH, DIAPH2-AS1, DLX5, DMTN, DNAJC28, DUSP1, DUSP5, DYRK3, EBI3, EFHD2, EGR1, EGR3, EIF1AY, ELF3, ELOA2,
ENG, ENTPD1, EPHB4, ERRFI1, ERVH48-1, ERVMER34-1, ESCO2, EXOC6B, EXT1, EZR, FAM107B, FAM3C, FAM43A, FBXO27, FCGR2B, FER1L5, FLJ00290, FLJ31713, FLT1, FNBP1L, FOS, FRMPD4, FSTL3, GAPDH, GBA1LP,
GCNT2, GDE1, GDPD1, GGH, GLRX, GPER1, GREM2, GRK7, GSTT4, H1-10, H19, HECW1, HEXB, HIGD1A, HILPDA, HK2, HMGB3P1, HMGCS1, HMOX1, HSPA1A, HSPB1, HTRA1, HTRA4, IDH2, IFNAR1,
IFNAR2, IFNW1, IGSF6, IL13, IL27RA, INHBA, INSIG1, IPMK, IVL, KBTBD8, KCNG2, KCNQ1OT1, KDM4D, KDM7A-DT, KIF18A, KIF2A, KIF5C, KLF5, KLK12, KLRG2, KRT19, KRT7, KRT73, L1TD1, LAMA5,
LCA5, LDHA, LEF1-AS1, LEP, LEPR, LGALS8, LHB, LIMCH1, LIMD1, LIN28B, LINC00615, LINC00944, LINC02900, LIPH, LOC100127972, LOC100129449, LOC100131508, LOC100996455, LOC101927129, LOC101928673, LOC101929384, LOC148413, LOC285740, LOC349160, LOC400655,
LOC401098, LOC440416, LOC644936, LOC729652, LOC729866, LOC90834, LRCOL1, LRIF1, LRRC1, LRTM2, LTF, LYN, LYSMD1, LYSMD3, MAFF, MAGEA1, MAGEB3, MAP7, MDH1B, MIF, MIF-AS1, MIG7, MIPEP, MMACHC, MORF4L1,
MRPL44, MSTN, MTCL1, MYH7, NAA50, NDRG3, NECTIN4, NEGR1, NEIL3, NEURL1, NKAIN3, NNAT, NR4A1, NRIP1, NUCB2, NUDT15, NXPH1, OTP, P2RY14, PAPPA2, PARD6B, PCDHGB2, PDCD4, PDGFRL, PDHA2,
PDIA6, PEG3, PIK3CB, PIK3R1, PIK3R3, PJA1, PKIB, PLAAT3, PLAT, PLCL2, PLIN2, PLS1, POP4, POR, POU3F3, PPP1R3B, PPP4R2, PREX1, PRKAG3, PROCR, PRSS54, PSG1, PSG11, PSG3, PSG7,
PSG8, PSG9, PSMA2, PSMA8, PTGES3L-AARSD1, PWAR6, RAB1A, RAB6C, RAD23A, RAG1, RBPMS, RCVRN, RDH13, RFC2, RNF113B, RRAD, RRAGB, RSL24D1, SASH1, SAT1, SCUBE1, SEMA7A, SENCR, SERPINA11, SETD9,
SH3BP5, SIGLEC6, SLC16A3, SLC26A4, SLC2A1, SLC2A14, SLC2A6, SLC39A8, SLC6A10P, SLCO2A1, SLCO4A1, SMN2, SMNDC1, SNRNP40, SNRPG, SOX1-OT, SPCS3, SPI1, SPINT1, SSMEM1, STC2, STK24, SYNCRIP, SYT16, TAF8,
TARP, TAS2R38, TFRC, TGFA, TGFB1, TGM2, THOC7, TIE1, TIGIT, TLK1, TLR3, TM9SF2, TMPRSS11B, TOPORS, TOR1A, TREM1, TREML2, TRHDE, TRIM24, TRMT10B, TSC22D2, TSLP, TSNARE1, TSPYL6, TTLL2,
TTTY11, TTTY15, TTTY8, UAP1, UBE2M, UGP2, ULBP1, VBP1, VKORC1L1, VWC2, VWC2L, WDR86-AS1, XAGE5, XG, YIPF4, YTHDF3, ZCRB1, ZNF114, ZNF28, ZNF454, ZNF565, ZNF684, ZNF750, ZNF766, ZPR1P1

Down-regulated or lower (225):
ABCB8, ABCC12, ABCG8, ACSM1, ADAMTS6, ADGRL3, AHSA2P, AICDA, AMY1C, ANK3, ANKRD10, ANKRD20A2P, ANKRD20A9P, ANKRD36, AOC3, APLN, ASMT, C11orf65, C6orf52, C8B, CA10, CABP7, CAMP, CASQ2, CATSPERB,
CBY3, CCDC66, CCL22, CCNJ, CD300LD, CENATAC, CER1, CFD, CFH, CFHR1, CHI3L2, CHRDL1, CLDN1, CLEC18B, CMKLR2-AS, COASY, CORO6, COX7B2, CRYM, CSH1, CSH2, CSHL1, CXCL14, CXXC4, DDO,
DEFA3, DEFB1, DNAI2, DNAJB7, DPPA3, DUSP21, ENO3, FAM124B, FLJ11292, FLJ13744, FLRT1, FNBP4, GAFA3, GCSAML, GFPT2, GFRA1, GH1, GNG11, GNG13, GNGT1, GOLGA2P2Y, GPM6B, HBB, HBD, HEYL,
HIGD1B, HLF, HS3ST2, HSCB, HSD11B1, HSD11B2, HSD17B2, HSPBAP1, IDO1, IGFBP2, IGHA2, IL20, IL7, INTS6-AS1, KCNB1, KCND1, KCNK17, KRT81, LCE1A, LHX4-AS1, LIMS3-LOC440895, LINC00597, LINC00662, LINC00670, LINC00926,
LINC00937, LINC01089, LINC01186, LINC01587, LINC03156, LMNTD1, LOC100131532, LOC100287166, LOC100506282, LOC100507131, LOC100507487, LOC101926892, LOC101927305, LOC101929450, LOC284072, LOC286149, LOC286191, LOC389332, LOC644450, LOC645984, LOC653581, LOC729978, LONRF2, LPEQ6126, LRP5L,
LRRC2, LRRC36, LRRC4, LSMEM1, LSS, MAFK, MAJIN, MANBA, MATCAP2, MBD6, MC1R, MEIG1, MELTF-AS1, METTL21C, MICAL1, MICU3, MIR29B2CHG, MIR4453HG, MMP1, MMP7, MS4A14, MUC15, MYH3, NBEA, NCF2,
NEAT1, NIFK-AS1, NR2F1, OR7A10, OSGEPL1, OTOR, OXCT1, P3H2, PABIR2, PAEP, PCDHB13, PCDHB15, PCDHB3, PDE3A, PFKFB1, PIK3C2B, PLAC4, PM20D1, PNMT, POFUT3, PRDM5, PRKCZ, PTPRH, PYGM, RAB39A,
RBBP6, RBM12B-AS1, REEP2, RGPD4-DT, RGS7BP, RGS9, RIMS3, RPA4, S100A8, SAGE1, SCGB1D1, SCGB1D2, SCP2D1, SEC31B, SH3TC2, SHISA3, SIMC1, SLC12A5, SLC14A2, SLC25A30, SLC25A35, SLC35G3, SLC5A10, SLC9A9, SLCO1C1,
SMOC2, SORCS2, SPATA2L, SRGAP2, SYNGAP1, TBR1, TLCD5, TMEFF2, TMEM63B, TMPRSS12, TRIM45, TRIM66, TRPV6, TXLNG, UBN2, UNC79, VCX, VCX3A, VPS18, WASH2P, XIST, ZBTB32, ZC2HC1A, ZNF133, ZNF83
